Organism: Homo sapiens
Source: Enrichr library L1000 Kinase and GPCR Perturbations
Set type: genes differentially expressed after knockdown, knockout, mutation or overexpression of the named gene
Resource: https://clue.io/

Up-regulated or higher (300):
ZNF518A, EPHB6, GCN1, KIR3DX1, GDI2, GAPDH, HR, SPP1, MAT2A, C9, ARHGEF12, PSG11, GOSR1, NCR2, ARFGAP3, TMEM8B, ZNF839, CDKN2D, CST3, XPO6, NOL8, RNASEH2B, SLC31A1, TRADD, GCM1,
EIF4EBP1, SOSTDC1, LOC647070, CCNA1, PIPOX, FGF20, SURF1, RPL6, SLC39A2, KRT38, GAS7, RPLP2, NUDT9, NAE1, HCFC1, ASAP1-IT1, BACE2, PRC1, MTG1, KIF21B, RBM25, SLC16A10, ATAD5, STARD8, FXR2,
GSTM2, SON, FKBP14, STOML2, TBC1D2B, BEST1, NDUFB3, POLR2J4, TAP2, CHRND, ZFP30, ACTMAP, FOCAD, SETDB1, FOXN3, POU3F2, FAM120A, UQCC1, ADNP2, RAB3B, SECISBP2L, H6PD, HLA-C, SATB2, SLC5A7,
MGAT5, IFI16, MEGF8, ZNF574, AK4, PILRA, ATP9B, SH2D3C, ELF2, RDH8, RPL11, EZH1, GPSM3, PIERCE1, KCNA2, PACS2, SMG6, SUSD6, CD40LG, GIN1, CLMN, RPS29, RPUSD2, NPHS2, RBM38,
RELA, ELOC, KLRD1, GCC1, SDF4, RAB35, HLA-F-AS1, BICRAL, HNRNPM, ELK1, SIM2, USP32, KANSL3, SBSPON, NDUFB6, REV1, VGLL3, G3BP1, UBL4A, VPS53, RRAGD, CD302, TSFM, GLYAT, RINT1,
CHTOP, ANGEL1, HYAL4, KAT7, YTHDC1, CALCB, SLC25A38, ITGAM, PNN, ERBB3, TRAF2, ELP4, ASIC1, TECPR2, FOXD2, HRG, EBLN2, KRTAP1-1, GPHN, KLC2, MUC5AC, TRAPPC10, ZCWPW1, TEX264, PHF8,
SCN10A, TUBA1C, FLNB, GPR65, ACTG1, CFP, SH2B1, PVALB, RPS6, COMMD4, RBFA, KLHL3, RDH16, SEMA4F, ZNF335, ATG5, B4GALT2, HPS6, FTSJ1, UTY, STK10, DYM, SLC17A9, RSU1, PDE11A,
SLC1A4, PRAMEF12, EIF2S1, LAGE3, TSPY1, RPL26, CXCR1, PLA2G5, SGCD, NDUFV1, RAB26, IMPACT, IFT122, NPDC1, SMCHD1, TUBA1B, NR6A1, C2orf42, PEX6, ANKRD27, KRT35, FXYD7, GRK6, TUT1, LOC339290,
SLC24A2, TIMM17A, TTF1, SLC6A13, PPM1A, MTHFD2, KIR2DL2, ASIC3, RANBP17, INPP4A, KRI1, FNDC4, MLH3, EBI3, DNMT3B, TEX28, MOS, INTS15, POP7, WDR59, ZNF408, FAM3A, ETNPPL, NAA38, AATF,
ATP2C2, MX1, COL21A1, STEAP1B, USP22, DHX58, PPFIBP2, CT55, DOK1, CHRNA6, GNL3, TMEM74B, SKI, HECTD4, HEMK2, NGLY1, BAZ1A, EXTL1, NENF, EMID1, LPO, CDKL3, PLXNC1, ADRB2, APRT,
SETX, KLHL29, HOMER2, MFNG, CRY2, RBM12, ATXN3, APBA3, RBM15, P2RY4, NUMB, ATP6V1B2, AP5S1, BMP8A, USP12, RPS15, AGO4, TFCP2, MYL5, PLAC4, RIN3, STK11, ROS1, LRRC31, HTT,
SF1, CACTIN, DAO, APOBEC3A, NSD3, MITF, SULT1C2, NAP1L2, SETD3, MASP2, EP300, ATG2B, PLS1, INO80D, APOL6, SMAD4, GPAA1, PRDM13, GALNT12, CDC123, TMF1, E2F2, ZBTB40, COQ8A, U2AF2

Down-regulated or lower (300):
PVT1, SLC4A10, CNTNAP3B, NOTCH3, ZNF480, TEX13A, PRIM2, RBBP9, ACVR2A, CTAGE11P, ANXA2, MYH13, DIPK2B, DGCR6L, UBXN4, STMN3, HMX1, MARK2, SHARPIN, CBLC, GTPBP10, CCDC106, ARHGAP28, H4C4, TRIM31,
GTF3C2, HPCAL4, ATP5MC2, CPSF4, PCDHB8, ZXDB, DOCK5, PTPN22, POLR3E, PCDHB11, RAD52, PSMB2, PNLIP, NRAS, ELOA2, TP53AIP1, IGFBP2, TNFRSF21, DNAJC4, FBXW10B, ZSCAN16, LRIT1, TRIOBP, XIAP, TULP3,
ZNF124, DHX16, UGDH, ZSCAN32, STX7, GLP1R, CERS4, ZNF550, LOC257152, BCL9, MIR22HG, NR2C2, GPR135, EXOSC1, INS, TAAR3P, MIOS, RBM12B-AS1, FAF1, PCYT1B, TMEM40, IMPG1, DNAJC8, ANKRD13C-DT, SNAP23,
IL4, TPT1P8, PFDN1, GLB1L, S100A1, CDK5R2, POU6F2, HSF2BP, PDX1, ZFR2, IGFBP1, DNAAF5, ZNF821, CLSTN1, MRPL40, PPY, HTR2C, HSF1, TAS2R13, TESPA1, ERBB2, DHDDS, FETUB, VHL, PCDHGA11,
ENPEP, OPRM1, OTOF, ZKSCAN7, SLC12A5, MBL1P, KRT37, HTR7, CCDC134, SFSWAP, RGL2, AREG, TNP2, RNF185, PLP2, DSTNP2, RFPL2, TBC1D22B, PCDHB17P, GPATCH3, CABP2, KCNK13, DCAF13, HCN2, ENTPD2,
BPNT1, MED13, BTN1A1, CSRNP3, S1PR2, USP49, MTOR, DCLK2, LOC100129361, PMEPA1, ABI2, PPM1G, EPO, CASP9, PFKFB2, H4C13, GLP2R, C3orf36, RAD51AP1, MMP24, ATP2B3, IL25, MTHFSD, PSMA1, TGM4,
SNCG, PPP1CB, MOSPD3, SCAND2P, SIX5, GAN, ZNF221, NPAP1, COX7A2L, PTPRS, GFRA2, IL1A, MED31, AP5Z1, PCDHB1, AFF4, ANTXR1, ORMDL2, EYA4, TIPARP, PEX13, MDFI, PRKRA, NR2F6, NLRP3,
OBSL1, SPRY4, NSDHL, FER1L4, BOK, KCNQ1DN, ZDHHC17, KDM8, FLT4, HUS1, SENP7, GNA13, LINC00474, OR51E2, GRIN2B, SLC25A44, NPAS1, TPSD1, FOXN1, EPB42, XAB2, MPZL2, LMAN1L, CRHR2, PTPN14,
MAP1S, CTDP1, KALRN, C5AR2, GPN1, CDH6, TRIM5, ATP1B3, IFNA7, H2BC9, OSBP, IMPG2, MBD4, PTN, IKBKB, PDGFB, ADGRD2, DDX25, VPS13A, OTUD7B, GADD45GIP1, LAMC2, TSN, DEDD, ACAT2,
SPAM1, COQ6, PTPN21, SLC27A6, GK2, POU2F2, AOC4P, NDUFAF7, TUB, TARBP2, MNT, SPATS2, HHEX, RS1, HBEGF, PBOV1, OTOR, PAQR5, TLX2, OR5I1, MSH4, GPR52, PRKACG, ATPAF2, LRRN2,
RGS7, DEFB126, FLJ11292, TUBA3C, SCEL, SULT1A2, NME7, BTNL2, HRH4, GBA3, RTN4, GNPDA1, KCNJ3, MAPK1, ADCY1, CDX4, ARHGEF38, DIAPH2-AS1, CD37, ADAM3A, CEBPE, NDUFA9, IFNA10, MYO15A, RPGRIP1,
HLA-DRB6, LOC441601, NOP14-AS1, SLC5A6, GABRA1, NPY4R, HTR1D, ORC4, FRMPD4, CDC14A, TNFRSF10D, CRYBG2, ESR1, PPP1R3A, FSCN3, ICMT, CHRNA1, SNX15, SLC6A7, VSIG10, SSR4, ARHGEF15, PSORS1C1, CIC, PKIG

Set: STK36 knockdown 96h HT29
